Organism: Rattus norvegicus
Source: Enrichr library DrugMatrix
Set type: genes differentially expressed in rat or human cells and tissues after a compound
Resource: https://ntp.niehs.nih.gov/drugmatrix/

Up-regulated or higher (299):
Abat, Abcb11, Abcb6, Abcc6, Acaa1b, Acaa2, Acadl, Acads, Ace, Acox1, Acp2, Acy1, Adamtsl4, Adh1c, Adi1, Adipor2, Adra2b, Agpat2, Ahcy, Ak3, Akap8l, Akr1a1, Akr7a3, Alad, Ang,
Ap2m1, Apoa1, Apoa2, Apoc1, Apoe, Arpin, Asgr1, Aspg, Atp5mc1, Atp5mc2, Atp5mf, Atp5pb, Atp5po, Atp6ap2, Avpr1a, Azgp1, Bmp1, Bsg, C1qb, C1qbp, C4bpb, Ca5a, Carhsp1, Cavin3, Cbs,
Cd14, Cenpi, CES5, Cfl1, Chkb, Cisd3, Cmc1, Cmtr1, Copz1, Cox19, Cox5a, Cpped1, Crat, Creg1, Csde1, Cuta, Cyb5a, Cyp2a2, Cyp2c11, Cyp2c6, Cyp2e1, Cyp2f4, Cyp3a18, Cyp3a23-3a1, Cyp3a9,
Cyp4f6, Dcxr, Decr1, Dhrs1, Dhrs3, Dnajc3, Dus1l, Echdc1, Eci3, Eef1g, Eef2, Ehhadh, Eif4g2, Ephx1, Esd, Etfb, Ethe1, F5, Fabp1, Fads1, Fbp1, Fbxo9, Fbxw5, Fh, Fmo5,
Fth1, Galnt2, Gamt, Gjb1, Glod5, Gls2, Grn, Gsap, Gsta2, Gstm1, Gsta3, Gstt1, Gstt3, Gys2, Haao, Hadh, Hmga2, Hp, Hsd17b6, Ibsp, Immt, Insig2, Ip6k1, Irak1, Isca2, Itih3,
Jtb, Kank1, Kcna2, Kdelr1, Kmo, Lamp1, Ldha, Ldhal1, Macrod1, Macroh2a1, Map2k5, Mdh2, Me1, Mgat1, Mgst1, Micos10, Mif, Mkln1, Mlycd, Mmp14, Mmp2, Mpp1, Mpst, Mrpl11, Mrpl17,
Mrpl18, Mrps35, Ndufa3, Ndufaf8, Ndufb10, Ndufb11, Ndufb7, Ndufs2, Ndufs7, Net1, Nherf1, Nipsnap1, Nit1, Nlgn2, Nme3, Nop53, Npc2, Nqo1, Nr0b2, Nr1h3, Nsdhl, Ola1, Orm1, Osbpl9, Osgin1,
Oxa1l, P2ry2, Pabir1, Pah, Pgam1, Pgk1, Pgls, Phlda3, Pigr, Plaat3, Pon1, Ppa1, Ppp2ca, Ppp4r3a, Prdx1, Prdx2, Prodh1, Prph, Prxl2b, Psma1, Psma4, Psma5, Psma6, Psmb10, Psmb3,
Psmc1, Psmc2, Psmc4, Psmc5, Psmd13, Psmd2, Psmd3, Psmd4, Psmd9, Psme1, Psme2, Psme4, Psmg1, Pts, Pttg1ip, Puf60, Rab38, Rack1, Raly, Rcl1, Rdh7, Reep6, Retsat, Rex1bd, RGD1561181,
RGD1564906, RGD1565157, RGD1565889, Rpl10, Rpl10a, Rpl21, Rpl29, Rps10, Rps15, Rps19, Rps3a, Rps6, Rpsa, Samm50, Scarb1, Sdhd, Selenbp1, Serpina3m, Serping1, Sgf29, Sgta, Sigmar1, Slc22a1, Slc22a18, Slc22a7,
Slc25a10, Slc25a3, Slc39a4, Smad5, Smpd1, Snw1, Sod1, Spop, Spp2, Srd5a1, Srsf5, Ssna1, Stac3, Stard10, Stbd1, Stmp1, Stt3b, Sult2a1, Sumo3, Swi5, Taldo1, Tgm2, Tle5, Tln1, Tmed9,
Tmem14c, Tmem205, Tmem97, Tnf, Tpcn1, Tpsb2, Tpt1, Tst, Ttn, Tubb4b, Ube2l6, Ubqln1, Ugdh, UGT1A6, Upb1, Uqcrc2, Uqcrh, Urah, Usf2, Usp14, Vdac3, Wbp1l, Xylb

Down-regulated or lower (301):
Dnajc15, Txn1, Cfap20, Tmed2, Tmed10, Rbbp6, Rpl35a, Herpud1, Apoa5, Phb2, Nupr1, Lamtor2, Pfdn5, Ubl3, Spcs3, Hsd17b2, Nap1l4, Selenof, Itpa, Sds, Klf9, Aldh3a2, Dhtkd1, Nipsnap3a, Tmem176a,
Fads2, Ttc13, Hspa5, Vegfa, S100a16, Tsku, RT1-Da, Cul3, Tmed7, Tcp1, Csad, Canx, St3gal6, Tram1, Cdc50a, SULT1C1, Selenop, Rpl23, Washc3, Msrb1, Mtarc2, Mat1a, Cebpa, Pyroxd2, Mrfap1,
Cbfb, Ccl6, Yrdc, G6pc1, Kdelr2, Mfsd2a, Gc, Lman1, Ndufb8, Asic3, Tagln2, Hrg, Cox7b, Mrps7, Rnf10, Prelid1, Wfdc2, Pnrc1, Slco1a1, Rpp14, Mrpl9, Fetub, Zc3h15-ps3, Gbe1, Bri3,
Amacr, Hnrnpm, Sparc, Ccdc126, Atp5f1a, Yipf5, Mrpl28, Acsl4, Ifrd1, Gnmt, Ssr3, Depp1, Cdc42, Enpp3, Mal2, Arf4, Zfp354a, Lcat, Psmb4, Baat, Fmo1, Ugt2b15, Slc25a30, Slc2a2, Glyatl2,
Akap4, Rps20, Tbca, Thada, Lrp1, Dnaja2, Lage3, Acox2, C2, Yipf1, Ammecr1l, Rarres2, Sf3b2, Myadm, Nomo1, Tyrobp, Icam1, Sult1a1, Hnrnpk, Fndc3a, Sec23b, Tat, Slc37a4, Erlin1, Mbl1,
Btf3, Grpel1, Ndufa5, Uqcc2, Tm9sf2, Rmnd5a, Eif5, Ankrd13c, C9, Mgat4b, Echdc2, Tfrc, Marchf6, Rfc1, Havcr1, Magt1, Clec4f, Slc25a25, Tacr1, Ube2b, Popdc2, Serpina11, Pdia4, Kynu, Rnpep,
Sec22b, Gnpnat1, Rbp1, Ca3, Pfkfb1, Rnase4, Ssr2, Mrpl16, Cyp7a1, Acadvl, Fkbp11, Nr1h4, Lamtor1, Atp5mc3, Akr1c14, C5h1orf210, Aadac, A2m, Rps17, Tmem256, Clk4, Cdh1, Serpina3c, Hmgn1, Pfdn1,
Cdo1, Sert1, Atp6v0b, As3mt, Rpl39, Nit2, Cmbl, Adamts1, Col4a1, Rab29, Echs1, Anp32e, Dnpep, Cept1, Pecr, Tln2, Adtrp, Mpc1, Abhd2, RGD1563521, C17h6orf62-ps1, Rpl6, Cyp2c22, Timm10, Mgmt,
Hao2, Rbis, Sult1e1, Zfand6, Arl8b, Cpt1a, LOC679725, Tmbim6, Aldh6a1, Arl6ip5, Ybx3, Dstn, Nptxr, Uba2, Dio1, Sephs2, Apcs, Cisd1, Eef1b2, Tspan12, Timm8a1, Egfr, Slc10a1, Cfi, Prodh2,
Fcna, Fgf9, Serpina10, Ddc, Cp, Fabp7, Nrep, Dram2, Naxd, Gk, Alb, Zfp36l1, Dusp7, G0s2, Hspa8, Smim14, Glul, Cd74, Fasn, Pnp, Uso1, Slc40a1, Ltap1, Adora3, Plg,
Vmp1, Creld2, Tgoln2, Cyp1a2, Anxa1, Ctsh, C4bpa, Serpina3n, Comt, Ctsc, Cstb, Ctsf, Cd302, Pck1, Ivns1abp, Mrps33, Tob2, Grhpr, Mrps25, Ei24, Mrps5, Sar1b, Rida, Babam2, Dusp11,
Pgap6, P4hb, Nfib, Fmo3, Mrps12, Txnip, Cops9, Hacl1, Acly, Sdhb, Cib1, Mrpl53, Slco2b1, Cpb2, Atp5f1c, Pcbp1, Slc6a13, Scp2, Pbld1, Sorbs1, Prdx4, Pxmp2, C13h1orf115, C5l1, Pemt,
Gck

Gene set: Nimetazepam-122 mg/kg in CMC-Rat-Liver-1d
